Set: CPC002 VCAP 24H-u-0126-10.0
Species: Homo sapiens
Database: Enrichr library LINCS L1000 Chem Pert
Set type: genes differentially expressed after treatment with a drug or compound
Resource: https://clue.io/

Up-regulated or higher (56):
- CDKN2D (cyclin dependent kinase inhibitor 2D)
- RPAP1 (RNA polymerase II associated protein 1)
- IFT81 (intraflagellar transport 81)
- SNHG20 (small nucleolar RNA host gene 20)
- DBP (D-box binding PAR bZIP transcription factor)
- ZWINT (ZW10 interacting kinetochore protein)
- ASAP2 (ArfGAP with SH3 domain, ankyrin repeat and PH domain 2)
- CRBN (cereblon)
- NOP56 (NOP56 ribonucleoprotein)
- AHCYL2 (adenosylhomocysteinase like 2)
- WASHC3 (WASH complex subunit 3)
- CASP6 (caspase 6)
- CSGALNACT2 (chondroitin sulfate N-acetylgalactosaminyltransferase 2)
- EP300 (EP300 lysine acetyltransferase)
- LHCGR (luteinizing hormone/choriogonadotropin receptor)
- FZD9 (frizzled class receptor 9)
- IL6ST (interleukin 6 cytokine family signal transducer)
- CD80 (CD80 molecule)
- TBC1D1 (TBC1 domain family member 1)
- AKT1 (AKT serine/threonine kinase 1)
- SYNRG (synergin gamma)
- CD81 (CD81 molecule)
- METTL4 (methyltransferase 4, N6-adenosine)
- KAZALD1 (Kazal type serine peptidase inhibitor domain 1)
- CREB1 (cAMP responsive element binding protein 1)
- GAPDH (glyceraldehyde-3-phosphate dehydrogenase)
- ADAR (adenosine deaminase RNA specific)
- CSF2RA (colony stimulating factor 2 receptor subunit alpha)
- ANKRD12 (ankyrin repeat domain 12)
- AMDHD2 (amidohydrolase domain containing 2)
- STK10 (serine/threonine kinase 10)
- MTCL1 (microtubule crosslinking factor 1)
- WASHC4 (WASH complex subunit 4)
- DENND3 (DENN domain containing 3)
- FOXI1 (forkhead box I1)
- CYP1A2 (cytochrome P450 family 1 subfamily A member 2)
- CXCR4 (C-X-C motif chemokine receptor 4)
- CYP2W1 (cytochrome P450 family 2 subfamily W member 1)
- XK (X-linked Kx blood group antigen, Kell and VPS13A binding protein)
- ALDOB (aldolase, fructose-bisphosphate B)
- ADO (2-aminoethanethiol dioxygenase)
- C2CD5 (C2 calcium dependent domain containing 5)
- COL6A1 (collagen type VI alpha 1 chain)
- JMJD7 (jumonji domain containing 7)
- NOC2L (NOC2 like nucleolar associated transcriptional repressor)
- KCND3 (potassium voltage-gated channel subfamily D member 3)
- GNA15 (G protein subunit alpha 15)
- TBX10 (T-box transcription factor 10)
- CCNC (cyclin C)
- ULK2 (unc-51 like autophagy activating kinase 2)
- CLN3 (CLN3 lysosomal/endosomal transmembrane protein, battenin)
- ALG12 (ALG12 alpha-1,6-mannosyltransferase)
- HOOK2 (hook microtubule tethering protein 2)
- MAT2A (methionine adenosyltransferase 2A)
- ABI2 (abl interactor 2)
- CCKAR (cholecystokinin A receptor)

Down-regulated or lower (23):
ACSBG1, ALDH4A1, AP3S2, ATF7IP, ATXN7L1, C6orf62, CDK2, DNAJC9, DPT, DPY19L2P2, DSG2, EGFR, FGA, GNB5, GP2, HSPG2, IGFBP1, IGFBP2, KTN1, MTNAP1, NPAS2, PPP2R5D, ST3GAL5
